# PIK3R3

Organism: Homo sapiens
Source: CM4AI KOLF21J CRISPRi Gene Perturbation Atlas, Harmonizome

Up-regulated genes (238):
ZNF792, LDB3, UBE2L5, MS4A4A, CNTF, SLC25A34, NOL12, GOLGA6L7, ICAM5, MYEOV, KATNBL1, HSPB1, GCM1, CELA1, CDHR5, PCDHGB4, YPEL4, SMIM34, CD86, DBN1, AKR1B15, SPAG6, TRIO, TMEM181, CCDC42,
MS4A4E, C11orf87, RHOA, NUTM2A, ATP6V1F, RIMBP2, MYH11, NPAS4, DTNB, CRB1, STEAP4, ST18, CFAP119, CMTM2, SLC37A2, CCR8, ZNF3, EEF1AKMT4, PRB1, SMPX, CACNG1, WDR7, SLX1A, CD1C, RUNX3,
CDK12, CIMAP2, KLK5, CELF3, DQX1, GSC, COQ4, CTSS, LNPK, ABCB11, BIRC2, BTNL9, ZRANB3, UVRAG, TUBA3D, MAB21L4, TUBB2B, CD300LF, CATIP, CHRM1, HEMGN, LMX1A, THRSP, SLA2, PRG3,
TRPM1, ACTR1A, CHCT1, SPMIP9, IL6, ACSBG2, NKX2-2, ASAH2, NKPD1, MYO7A, MUC20, PAX9, CCDC159, PCDHGA4, OR2A5, IGF1, OR14J1, DNAI1, OSTN, NLRP9, FOSB, POTEJ, SLC24A5, FAT1, IGSF23,
NHERF1, PTH1R, KAT6B, FADS3, TGM3, PXDC1, WNT3A, H2AC7, LRRC10B, ALG10B, CACNA2D4, FBXO39, IKZF1, P2RY6, TBCC, NANOGP8, NPIPA9, PAMR1, CHRM4, H4C1, IL5, BTN1A1, TCEAL5, PRSS37, PGBDF,
PRAP1, CNTNAP4, HOXB7, PARP11, TIMELESS, STARD6, COX7B2, TTC29, AGBL4, ATP13A4, ARHGAP15, NKX6-2, PYM1, CSAG3, TEX53, GLYAT, CFP, AGT, CHADL, CALHM5, KLHL4, GUCY2D, TIMD4, SLC25A31, TEX38,
DNAH2, ENPP6, ITPRIP, SLITRK1, NOD2, KCNH3, CHST6, GPR4, HEXD, RGCC, NTNG2, ACSM1, PDXP, ITIH2, CYS1, GPR137B, RCAN3, OTUD7B, UPK1A, RAD21L1, PRSS21, PHF10, RBSN, NANOS2, MAGED4,
SUSD2, GMFG, PRR22, SLC6A1, ZKSCAN5, DLX3, ISCU, ABCD2, ERICH4, ANGPTL3, ZNF132, CLIC3, ETV7, TIGD7, PAGE4, PDZD9, TMEM217, TEX35, KLF13, PDIA2, FRG2C, CAPN9, ST6GALNAC2, AVPR1B, CCDC138,
UPK3B, TEKT1, THSD1, EEF1G, GJA9, GTF2H2C, KASH5, RRAD, GCM2, NPR3, MFN1, TLR6, KRTAP13-4, TMPRSS13, TAF13, ACTG2, COL17A1, PCDHB6, CYP2E1, THEM5, FN1, ISM2, ZFP36L1, CA5A, CFAP73,
FGF10, ABCC3, OR56A3, HMGA1, ZNF681, PITPNA, TSHZ1, LAMP5, DENND4B, MYH13, ITGB3, SLC22A16, C22orf31
